# LJP005 A375 24H-radicicol-0.37

Organism: Homo sapiens
Source: Enrichr library LINCS L1000 Chem Pert
Set type: genes differentially expressed after treatment with a drug or compound
Resource: https://clue.io/

Up-regulated or higher (52):
- ALDH5A1 (aldehyde dehydrogenase 5 family member A1)
- ANXA4 (annexin A4)
- ASS1 (argininosuccinate synthase 1)
- ATF3 (activating transcription factor 3)
- BAX (BCL2 associated X, apoptosis regulator)
- CBLB (Cbl proto-oncogene B)
- CBS (cystathionine beta-synthase)
- CCNG1 (cyclin G1)
- CDKN1A (cyclin dependent kinase inhibitor 1A)
- CHI3L1 (chitinase 3 like 1)
- CTSZ (cathepsin Z)
- CXCL8 (C-X-C motif chemokine ligand 8)
- DAPK1 (death associated protein kinase 1)
- DDB2 (damage specific DNA binding protein 2)
- DLK1 (delta like non-canonical Notch ligand 1)
- EIF1 (eukaryotic translation initiation factor 1)
- FAS (Fas cell surface death receptor)
- FBN2 (fibrillin 2)
- FDXR (ferredoxin reductase)
- FOLR1 (folate receptor alpha)
- GJA1 (gap junction protein alpha 1)
- GM2A (ganglioside GM2 activator)
- H2AC6 (H2A clustered histone 6)
- H2AC8 (H2A clustered histone 8)
- H3C10 (H3 clustered histone 10)
- HMOX1 (heme oxygenase 1)
- HSPB8 (heat shock protein family B (small) member 8)
- IER5 (immediate early response 5)
- KLF4 (KLF transcription factor 4)
- NMRK1 (nicotinamide riboside kinase 1)
- NUDT9 (nudix hydrolase 9)
- P3H2 (prolyl 3-hydroxylase 2)
- PEG3 (paternally expressed 3)
- PLCB4 (phospholipase C beta 4)
- PLK2 (polo like kinase 2)
- PTX3 (pentraxin 3)
- RPL31 (ribosomal protein L31)
- RPS27L (ribosomal protein S27 like)
- SCGB1D2 (secretoglobin family 1D member 2)
- SESN1 (sestrin 1)
- SLC38A1 (solute carrier family 38 member 1)
- SLC7A11 (solute carrier family 7 member 11)
- SLPI (secretory leukocyte peptidase inhibitor)
- SULT1A1 (sulfotransferase family 1A member 1)
- TFRC (transferrin receptor)
- TIGAR (TP53 induced glycolysis regulatory phosphatase)
- TNFRSF10B (TNF receptor superfamily member 10b)
- TOR1A (torsin family 1 member A)
- TRIAP1 (TP53 regulated inhibitor of apoptosis 1)
- TRIM22 (tripartite motif containing 22)
- ZIC1 (Zic family zinc finger 1)
- ZMAT3 (zinc finger matrin-type 3)

Down-regulated or lower (99):
PLN PMP22 LRRC15 SPRY4 TNC EXOSC4 CILP CTSH VCAN ZCCHC24 TRBC1 ERBB3 HLA-DQA1 HLA-DPA1 TGFBI COL10A1 SOX9 PLAT KNG1 A2M CXCL9 IGFBP4 HLA-DMB NDRG2 OSBPL10
APOD QPCT CCNE2 TFAP2B C1QTNF3 LAMB1 PLAU MMP14 CRIP2 SPTBN1 COL4A2 FXYD2 VSNL1 CDKN1C SLC20A1 PDGFRA NT5E COL1A1 SERPINF1 HLA-DQB1 CSGALNACT1 HLA-DMA IGL MTSS1 GPAA1
IL7R THY1 ETV1 CD2 MMP11 IER3 TIMP3 INHBA HLA-DRB1 ARL4C CYB5A H1-0 CEMIP2 CXCL12 CCNF STX1A ASPN ALDH1A3 NR2F2 LRRC17 HLA-DRA MMP1 CCL19 FZD7 SERPINE2
LEF1 HBB TMEM158 WWTR1 GNA15 PCSK1 TMEM176B POU2AF1 PTGER3 IGFBP3 PHLDA1 ANXA2 FAP COL5A2 FUCA1 MT1X TRIB2 UBE2C IGFBP5 MARCKSL1 MGP DUSP4 CTNND1 HLA-DPB1
